Set: CC-07-DV77_0.1uM
Species: Homo sapiens
Database: Harmonizome dataset NIBR DRUG-seq U2OS MoA Box Gene Expression Profiles
Description: Dose=0.1uM, 1-Cyclopentyl-3-ethyl-6-(3-ethoxy-4-pyridyl)-pyrazolo[3,4-d]pyrimidin4-one, Phosphodiesterase V (PDE5A) Inhibitors;Phosphodiesterase PDE11A Inhibitors targeting PDE5A, PDE11A (Novartis, 135409530)
Link: https://pubchem.ncbi.nlm.nih.gov/compound/135409530
Set type: drug perturbation
Association: gene-drug perturbation associations by differential expression of gene following drug perturbation
Measurement: gene expression by RNA-seq

Increased expression (18):
- APRT (adenine phosphoribosyltransferase)
- TIMM50 (translocase of inner mitochondrial membrane 50)
- RPS15 (ribosomal protein S15)
- NME1 (NME/NM23 nucleoside diphosphate kinase 1)
- RPS19BP1 (ribosomal protein S19 binding protein 1)
- PHPT1 (phosphohistidine phosphatase 1)
- CALR (calreticulin)
- VAPA (VAMP associated protein A)
- B4GALNT2 (beta-1,4-N-acetyl-galactosaminyltransferase 2 (SID blood group))
- DHPS (deoxyhypusine synthase)
- SSR4 (signal sequence receptor subunit 4)
- CDCA4 (cell division cycle associated 4)
- PGP (phosphoglycolate phosphatase)
- COX7C (cytochrome c oxidase subunit 7C)
- CSNK2B (casein kinase 2 beta)
- UQCC3 (ubiquinol-cytochrome c reductase complex assembly factor 3)
- TUBGCP3 (tubulin gamma complex component 3)
- LSM7 (LSM7 homolog, U6 small nuclear RNA and mRNA degradation associated)
